Organism: Homo sapiens
Source: Harmonizome dataset NIBR DRUG-seq U2OS MoA Box Gene Expression Profiles
Set type: drug perturbation
Association: gene-drug perturbation associations by differential expression of gene following drug perturbation
Measurement: gene expression by RNA-seq

Increased expression (167):
RPS27, FAU, UBC, RPL38, RPL28, ROMO1, RPS15, MZT2B, S100A6, RPL35A, RPL37A, S100A2, COX6B1, POLR2L, TMSB10, RPL18A, C19orf33, RPL37, FTL, S100A9, RPS19, BLVRB, RPS29, COX8A, MZT2A,
RPSA, UQCR11, LGALS1, PSMB3, NDUFA11, GADD45GIP1, GUK1, MLF2, PSMB6, NDUFA3, RPLP2, RPS21, TMEM9, YDJC, SNRPD2, RPS3, NDUFB10, UQCR10, PSME2, ECI1, MT1E, SSNA1, NDUFS7, RPS2, SSR4,
RPL31, FKBP2, DTYMK, SIGMAR1, NAA38, COX6A1, RPS5, NDUFA13, MYL12B, PSMC3, DNPH1, RPL41, HMGA1, ATP5ME, OAZ1, NDUFA9, TMEM258, MICALL1, RPL15, ATP5F1E, ERGIC3, NME1, C12orf57, SELENON, BCL7C,
BAX, KLHDC3, RNF181, UBB, CHURC1-FNTB, MVP, RPL18, TXNL4B, TMEM109, BOLA2B, NF2, LAGE3, HDGF, RPS9, SELENOW, ZNRD2, IFITM3, MRPL14, TIMM17B, TXNRD2, CENPX, AURKAIP1, NDUFB7, EDF1, APEH,
POLR2I, TPM2, RNASEH2C, SCAND1, PYCR1, NHP2, RPL36, HCFC1R1, RPS18, TAF10, PRDX5, OLFML3, SLC25A6, RPL35, ATP5MF, OST4, IKBKG, UBA52, LRRC75A, MSRB1, NR2F6, YIF1A, NDUFA2, MAPRE2, GSDMD,
CCNI, CCDC85B, RPS25, ALKBH7, UBL5, C5orf46, NAXE, LINC02762, BLOC1S1, MRPL52, TSTD1, ELOB, VEGFB, MRPL41, GSTO1, PAGE2, NDUFB9, LAMTOR1, PAQR4, NPPC, POLR2G, HSD17B10, PRDX4, KEAP1, SNRPB,
TAGLN2, PDLIM2, ETFB, ECH1, FES, KRT18, SEC61A1, HSPA8, SHISA5, SYNGR1, LMNA, MPG, GPX4, DNLZ, NDUFB11, NDUFS8, IFRD2

Decreased expression (85):
- NFKBIA (NFKB inhibitor alpha)
- RPL11 (ribosomal protein L11)
- MCM3 (minichromosome maintenance complex component 3)
- MYL6 (myosin light chain 6)
- PPM1G (protein phosphatase, Mg2+/Mn2+ dependent 1G)
- POTEF (POTE ankyrin domain family member F)
- HNRNPA2B1 (heterogeneous nuclear ribonucleoprotein A2/B1)
- UBAP2 (ubiquitin associated protein 2)
- RPS4X (ribosomal protein S4 X-linked)
- FHL2 (four and a half LIM domains 2)
- SPG21 (SPG21 abhydrolase domain containing, maspardin)
- ANLN (anillin, actin binding protein)
- HNRNPD (heterogeneous nuclear ribonucleoprotein D)
- PRAME (PRAME nuclear receptor transcriptional regulator)
- LRRC37B (leucine rich repeat containing 37B)
- MAGED1 (MAGE family member D1)
- RBPJ (recombination signal binding protein for immunoglobulin kappa J region)
- ATP6V0C (ATPase H+ transporting V0 subunit c)
- RXYLT1 (ribitol xylosyltransferase 1)
- TOR1B (torsin family 1 member B)
- NUTF2 (nuclear transport factor 2)
- HNRNPAB (heterogeneous nuclear ribonucleoprotein A/B)
- SFTPA2 (surfactant protein A2)
- TXNDC5 (thioredoxin domain containing 5)
- RRM2 (ribonucleotide reductase regulatory subunit M2)
- ESYT1 (extended synaptotagmin 1)
- PGK1 (phosphoglycerate kinase 1)
- PTMA (prothymosin alpha)
- GFM2 (GTP dependent ribosome recycling factor mitochondrial GFM2)
- SLBP (stem-loop histone mRNA binding protein)
- COL1A1 (collagen type I alpha 1 chain)
- DNAJC11 (DnaJ heat shock protein family (Hsp40) member C11)
- TMSB4X (thymosin beta 4 X-linked)
- ACTN1 (actinin alpha 1)
- HBP1 (HMG-box transcription factor 1)
- PCBP1 (poly(rC) binding protein 1)
- TARDBP (TAR DNA binding protein)
- VPS72 (vacuolar protein sorting 72 homolog)
- SPARC (secreted protein acidic and cysteine rich)
- TLN1 (talin 1)
- RTF2 (replication termination factor 2)
- PNMA1 (PNMA family member 1)
- CDKN3 (cyclin dependent kinase inhibitor 3)
- PHGDH (phosphoglycerate dehydrogenase)
- ANXA5 (annexin A5)
- COTL1 (coactosin like F-actin binding protein 1)
- SCHIP1 (schwannomin interacting protein 1)
- ALDH9A1 (aldehyde dehydrogenase 9 family member A1)
- MAGEA4 (MAGE family member A4)
- YWHAZ (tyrosine 3-monooxygenase/tryptophan 5-monooxygenase activation protein zeta)
- HERPUD1 (homocysteine inducible ER protein with ubiquitin like domain 1)
- USP21 (ubiquitin specific peptidase 21)
- FSTL1 (follistatin like 1)
- BMS1 (BMS1 ribosome biogenesis factor)
- IMMT (inner membrane mitochondrial protein)
- PSMF1 (proteasome inhibitor subunit 1)
- RBFA (ribosome binding factor A)
- GNPDA1 (glucosamine-6-phosphate deaminase 1)
- ACTG1 (actin gamma 1)
- CPA4 (carboxypeptidase A4)
- CCT6A (chaperonin containing TCP1 subunit 6A)
- ARID1A (AT-rich interaction domain 1A)
- VAPA (VAMP associated protein A)
- DDB2 (damage specific DNA binding protein 2)
- PAPSS1 (3'-phosphoadenosine 5'-phosphosulfate synthase 1)
- RUFY1 (RUN and FYVE domain containing 1)
- RPL23 (ribosomal protein L23)
- ARL6IP1 (ARL6 interacting reticulophagy regulator 1)
- CTR9 (CTR9 component of Paf1/RNA polymerase II complex)
- PDIA6 (protein disulfide isomerase family A member 6)
- KIF5B (kinesin family member 5B)
- PJA1 (praja ring finger ubiquitin ligase 1)
- TPT1 (tumor protein, translationally-controlled 1)
- DAG1 (dystroglycan 1)
- DNAJC5 (DnaJ heat shock protein family (Hsp40) member C5)
- ATP6AP1 (ATPase H+ transporting accessory protein 1)
- NONO (non-POU domain containing octamer binding)
- JPT2 (Jupiter microtubule associated homolog 2)
- VOPP1 (VOPP1 WW domain binding protein)
- SEC62 (SEC62 preprotein translocation factor)
- ANAPC7 (anaphase promoting complex subunit 7)
- APEX1 (apurinic/apyrimidinic endodeoxyribonuclease 1)
- PABPC4 (poly(A) binding protein cytoplasmic 4)
- MTCH1 (mitochondrial carrier 1)
- MRPS10 (mitochondrial ribosomal protein S10)

Gene list: BA-74-WG29_10uM
Dose=10uM, Dantrolene, Ryanodine 2 receptor antagonist;Ryanodine 1 receptor antagonist targeting RGS4, RYR1, RYR2 (Novartis, 6914273)
Link: https://pubchem.ncbi.nlm.nih.gov/compound/6914273
